Organism: Homo sapiens
Source: Harmonizome dataset Carcinogenome Chemical Perturbation Carcinogenicity Signatures
Set type: small molecule perturbation
Association: gene-small molecule perturbation associations by differential expression of gene following small molecule perturbation
Measurement: gene expression by L1000 assay

Increased expression (56):
MOK, TIAM1, PNKP, NUDT9, ADGRE5, HLA-DMA, P4HTM, RPP38, SNAP25, DYRK3, MSRA, CCDC85B, PLS1, NR3C1, BACE2, CCNF, CARMIL1, ABCC5, IKBKE, GPER1, CHN1, PPARG, RRS1, MXRA8, LYN,
ZNF516, PEX11A, KIF20A, HLA-DRA, DYNLT3, VGLL4, LRRC40, ABCC8, STIMATE, GSTZ1, CEP57, SH3GL2, ACKR1, PPP1R17, LPXN, PLSCR3, RBMS3, IKZF1, ACO1, JRKL, TCEAL4, VEGFC, ISLR, TIMM22, NR1H2,
DCUN1D4, SH3D19, MINDY3, ZNF589, AGL, SLC2A9

Decreased expression (48):
IARS2, SLC7A5, PCNA, NGRN, DSG2, TP53BP2, DNAJA3, RFC2, RPIA, HACD3, NUP93, CNDP2, KDM3A, POLR2I, LAP3, THAP11, CHMP4B, FAIM, ITFG1, RBM34, PKIG, YME1L1, TARBP1, HMG20B, CCNB1,
SERPINE1, OAS3, TCTN1, CDK18, CCT3, PAQR6, ADI1, ANKRD10, GNAS, CLIP2, RBX1, RSAD2, CTSD, FHOD1, CNIH4, CHMP1A, CEP170B, TUBB4A, NVL, TBCB, KCTD13, SRP9, CDC25B

Gene list: CRCGN014_HEPG2_24H:E18
resorcinol 39.0 um perturbation at 24 h in HEPG2 (Carcinogenome)
